# BRD-K80332123

Organism: Homo sapiens
Source: Harmonizome dataset LINCS L1000 CMAP Chemical Perturbation Consensus Signatures
Set type: small molecule perturbation
Association: gene-small molecule associations by differential expression of gene following small molecule perturbation
Measurement: gene expression by L1000 assay

Increased expression (199):
RDH11, INTS8, LNPEP, PHOX2B, AP4E1, PAWR, SMIM7, COG5, DEGS1, SGMS1, FER, ST6GALNAC5, IFI44, RPS6KA3, KIF3A, SNX16, RNF19A, CHD1, MINDY2, OAS1, EFR3A, PALS1, PRKCA, BBX, KLF3-AS1,
C3orf52, SPAG1, AFG2B, OAS2, TOP1, MKKS, XAF1, DNTT, CEP290, RORA, USP32, SOAT1, RFC3, CCDC47, RASGRP2, DUSP7, ELF2, GATA6, SESN1, NVL, NR1D2, TMEM184C, GPR4, GNMT, OAS3,
NDC1, BBS7, ADAM2, MAB21L2, RAD52, USP15, ARHGAP26, RPGR, NEDD9, NOP56, UTRN, ZNF350, GNPTAB, TMA7, GLT8D1, KPNA5, IDH3A, CD300A, GALK2, HEATR3, OAT, IL15, TUBGCP5, RLIG1, MLH3,
ESF1, RIGI, RAB8B, GGPS1, TOR1B, SCAPER, METTL2B, UBASH3A, TNFAIP2, STK3, CD1E, SPATA6, H1-0, PDZD2, SWAP70, ADGRF1, IL18, PTTG1IP, MAP9, GPC5, IFI44L, PPM1D, IL9, NGLY1, CTNNAL1,
ZNF177, LRRFIP2, SMURF2, GNA12, HCFC2, CREB5, MTF2, MIPEP, ZNF234, TAS2R9, CDKN2A, CWH43, BMAL1, MYD88, SOCS2, PRMT2IP, TMF1, TASP1, SNCA, TRAIP, PMS2P3, SLC35A5, ADGRE1, ZNF266, EIF1AX,
UPF2, RAB23, RALGAPB, JCAD, KLHL9, RPUSD2, ZDHHC8BP, NEK7, PLA2G5, MTERF1, SLC18A1, RNF11, TAF1A, PPCDC, CLK4, BRDT, ATAD2, MIEF1, MAPKBP1, PPP2R2B, CHRNA3, CEP135, CDC40, SLC25A17, USP4,
TLR7, USP25, TUBD1, DOCK4, TMEM158, NKAPD1, RAB11FIP2, PRR5L, HHLA2, XPO4, LEPROT, HS3ST3B1, SLC23A2, HSD3B1, IL7R, POF1B, NSUN3, MMD, WASF3, LARS2, CHST12, IFRD1, SNHG20, SLC35D1, AFP,
RPAP2, MLLT3, DPP4, CDADC1, NBN, MARK4, EXD2, INTS13, NFKB2, BRINP3, TMOD1, CADM4, DAPK1, HUS1, WASHC4, ZFX, DBT, NUMB, FOXO3, MAGEC2, CRADD, INTS7, NCAPD3, LIPG

Decreased expression (232):
MSRA, THNSL2, DENND2D, CD63, RNASE1, PARL, LGMN, ARID5A, TBCB, CBLN1, PGLYRP1, ZNF835, PCBD1, SPAG7, CD209, TMEM176A, DRC4, CASR, SPARCL1, PLEKHJ1, ELMO3, MAGED2, SERPINH1, FGF9, B3GALT4,
TPBG, OSBPL1A, AFTPH, SERPINB10, FMO1, KRTAP5-8, PPIL2, BATF, PTPN18, POU6F1, AQP1, AOC1, RAB17, TRAPPC6A, TCN2, GPR137, TCF25, TRH, HOXB2, MC1R, KIR3DL1, ZC4H2, WDR13, FLOT2, ADGRA3,
FOLR2, STUM, SLC22A6, STAT6, CPEB1, SLC5A2, CD27, VAC14, WNT11, SLC22A17, HLA-DOB, TKFC, PRSS16, RALYL, PRR13, TSR2, CLIC2, ALPL, CYP26A1, TP53I3, CDK14, GRPR, ABLIM3, HSD17B14, CA1,
PCDHGA9, BHMT2, KIF5A, SLPI, GABBR2, LRP2, CH25H, VOPP1, EPHB3, BPI, KAT5, TEC, CUBN, FUZ, SIRT6, DEFA4, ZNF219, KCNN1, ZNF671, SLC16A8, FBXW4, MAP2K6, WHRN, EMP3, SEMA7A,
SLC13A3, EPCAM, HDAC11, TMEM176B, MYH7B, NFATC1, HOXA4, NDUFA10, MS4A3, MED16, GMPS, PIP, CD248, RASL10A, DDR2, MPPED1, DAB2, AZGP1, HCFC1, NF1, FMO4, PTPRT, NDRG2, CTDP1, SEMA4A,
COL11A2, FUT6, PFDN5, DPP3, REM1, CEP250, NIPSNAP3B, DPYS, TDRD12, CXCL14, AAAS, HROB, SLC38A7, STRA6, CDK10, IHH, CEACAM8, PAMR1, FGGY, SEL1L3, STAT5A, MED12, SVEP1, ARHGEF4, KRT15,
CNNM2, S100A9, CAPNS1, CCNP, HPS1, ARHGEF16, RGL1, TCTN2, ZNF507, CLEC10A, RND3, GNG13, PLCD1, PSMB6, AATF, OR7A5, SETBP1, DDAH2, SLC2A4, GGT5, AGTR1, UBAP2L, PLA2G2D, ANXA11, B4GALT5,
ARMCX6, AQP6, PDE4C, RECQL5, CACNA1H, PYHIN1, CHRD, HARS2, TMEM120B, GLYAT, ZNF821, DNAJA4, DERL2, SAFB, CTDNEP1, POTEKP, USP11, LTF, CNTN2, AQP7, SH3GL2, SYNM, CBX5, MFAP4, ELANE,
SOCS1, HTT, SHANK2, SMO, F2RL2, GRIK5, EFHD1, CNN2, ACTR1B, DPY19L1, MYBBP1A, CHRDL1, SLC17A7, EVA1B, RNF39, NIPAL2, TAFAZZIN, DPY19L1P1, NXPH3, GJC2, LMNA, PLPP2, IL16, GFRA4, PDE1A,
CAMP, RCAN2, PLEKHA6, PDCD1, ARSA, SYT13, CDK16
